tremorine-3196
Homo sapiens, Harmonizome dataset CMAP Signatures of Differentially Expressed Genes for Small Molecules

Set type: small molecule perturbation
Association: gene-small molecule associations by differential expression of gene following small molecule perturbation
Measurement: gene expression by microarray

Increased expression (98):
- FASLG (Fas ligand)
- RUNX1 (RUNX family transcription factor 1)
- TAP2 (transporter 2, ATP binding cassette subfamily B member)
- TLE4 (TLE family member 4, transcriptional corepressor)
- RND1 (Rho family GTPase 1)
- MUC5AC (mucin 5AC, oligomeric mucus/gel-forming)
- IFFO1 (intermediate filament family orphan 1)
- DLX4 (distal-less homeobox 4)
- PLAC4 (placenta associated 4)
- TRIM21 (tripartite motif containing 21)
- PPP5C (protein phosphatase 5 catalytic subunit)
- STXBP5L (syntaxin binding protein 5L)
- FKBP10 (FKBP prolyl isomerase 10)
- JRK (Jrk helix-turn-helix protein)
- ZNF197 (zinc finger protein 197)
- NMT2 (N-myristoyltransferase 2)
- ZIC3 (Zic family zinc finger 3)
- GRM3 (glutamate metabotropic receptor 3)
- CTRL (chymotrypsin like)
- PDLIM5 (PDZ and LIM domain 5)
- RIMS3 (regulating synaptic membrane exocytosis 3)
- HAP1 (huntingtin associated protein 1)
- CACNB1 (calcium voltage-gated channel auxiliary subunit beta 1)
- GNRHR (gonadotropin releasing hormone receptor)
- ALCAM (activated leukocyte cell adhesion molecule)
- AFDN-DT (AFDN divergent transcript)
- TCF20 (transcription factor 20)
- VWA5A (von Willebrand factor A domain containing 5A)
- PHC3 (polyhomeotic homolog 3)
- COL21A1 (collagen type XXI alpha 1 chain)
- OPLAH (5-oxoprolinase, ATP-hydrolysing)
- BBS9 (Bardet-Biedl syndrome 9)
- SPTBN2 (spectrin beta, non-erythrocytic 2)
- PIGC (phosphatidylinositol glycan anchor biosynthesis class C)
- MAP1B (microtubule associated protein 1B)
- ARID4B (AT-rich interaction domain 4B)
- GPM6B (glycoprotein M6B)
- KRT17 (keratin 17)
- CLDN11 (claudin 11)
- RGS5 (regulator of G protein signaling 5)
- LARP7 (La ribonucleoprotein 7, transcriptional regulator)
- VCAN (versican)
- ANAPC13 (anaphase promoting complex subunit 13)
- SLURP1 (secreted LY6/PLAUR domain containing 1)
- NRG1 (neuregulin 1)
- SPAM1 (sperm adhesion molecule 1)
- AFDN (afadin, adherens junction formation factor)
- SLCO1C1 (solute carrier organic anion transporter family member 1C1)
- IFIT1 (interferon induced protein with tetratricopeptide repeats 1)
- SSTR5 (somatostatin receptor 5)
- EPS15L1 (epidermal growth factor receptor pathway substrate 15 like 1)
- DDX3Y (DEAD-box helicase 3 Y-linked)
- SIGLEC6 (sialic acid binding Ig like lectin 6)
- ABCA1 (ATP binding cassette subfamily A member 1)
- BTF3P11 (basic transcription factor 3 pseudogene 11)
- IRF6 (interferon regulatory factor 6)
- HEXIM1 (HEXIM P-TEFb complex subunit 1)
- MST1L (macrophage stimulating 1 like (pseudogene))
- DCN (decorin)
- ATF5 (activating transcription factor 5)
- GPR21 (G protein-coupled receptor 21)
- TAS2R10 (taste 2 receptor member 10)
- OR2B6 (olfactory receptor family 2 subfamily B member 6)
- ADAM22 (ADAM metallopeptidase domain 22)
- HS6ST1 (heparan sulfate 6-O-sulfotransferase 1)
- PCDH17 (protocadherin 17)
- GLYR1 (glyoxylate reductase 1 homolog)
- RPA4 (replication protein A4)
- PER2 (period circadian regulator 2)
- MSR1 (macrophage scavenger receptor 1)
- WDR4 (WDR4 tRNA N7-guanosine methyltransferase non-catalytic subunit)
- MLANA (melan-A)
- DOP1B (DOP1 leucine zipper like protein B)
- RPS6KA2 (ribosomal protein S6 kinase A2)
- GSTM5 (glutathione S-transferase mu 5)
- ANKRD53 (ankyrin repeat domain 53)
- SLC25A30 (solute carrier family 25 member 30)
- LY96 (lymphocyte antigen 96)
- PAX2 (paired box 2)
- CDADC1 (cytidine and dCMP deaminase domain containing 1)
- FSTL3 (follistatin like 3)
- CEACAM7 (CEA cell adhesion molecule 7)
- DUSP9 (dual specificity phosphatase 9)
- FOSL2 (FOS like 2, AP-1 transcription factor subunit)
- ATF7IP (activating transcription factor 7 interacting protein)
- GABRB2 (gamma-aminobutyric acid type A receptor subunit beta2)
- OGFR (opioid growth factor receptor)
- ADORA1 (adenosine A1 receptor)
- IMPG2 (interphotoreceptor matrix proteoglycan 2)
- PLEKHA2 (pleckstrin homology domain containing A2)
- ATP8B2 (ATPase phospholipid transporting 8B2)
- FUT2 (fucosyltransferase 2 (H blood group))
- ICAM1 (intercellular adhesion molecule 1)
- RBM48 (RNA binding motif protein 48)
- ZBTB7A (zinc finger and BTB domain containing 7A)
- ID4 (inhibitor of DNA binding 4)
- PRICKLE3 (prickle planar cell polarity protein 3)
- SHANK2 (SH3 and multiple ankyrin repeat domains 2)

Decreased expression (99):
- KRT13 (keratin 13)
- EPHA2 (EPH receptor A2)
- ABLIM3 (actin binding LIM protein family member 3)
- DDIT3 (DNA damage inducible transcript 3)
- KLHL26 (kelch like family member 26)
- OLFML2A (olfactomedin like 2A)
- GEMIN8 (gem nuclear organelle associated protein 8)
- DMTN (dematin actin binding protein)
- LOC202181
- KCTD20 (potassium channel tetramerization domain containing 20)
- LHPP (phospholysine phosphohistidine inorganic pyrophosphate phosphatase)
- FAM86C1P (family with sequence similarity 86 member C1, pseudogene)
- CIDEC (cell death inducing DFFA like effector c)
- CST6 (cystatin E/M)
- SDC3 (syndecan 3)
- SRGN (serglycin)
- ZNF205 (zinc finger protein 205)
- QSER1 (glutamine and serine rich 1)
- LDHB (lactate dehydrogenase B)
- NLRX1 (NLR family member X1)
- GNG7 (G protein subunit gamma 7)
- STARD3 (StAR related lipid transfer domain containing 3)
- SIK1 (salt inducible kinase 1)
- ZNF134 (zinc finger protein 134)
- KLK5 (kallikrein related peptidase 5)
- USP20 (ubiquitin specific peptidase 20)
- PLEKHO2 (pleckstrin homology domain containing O2)
- SOX3 (SRY-box transcription factor 3)
- ZNF74 (zinc finger protein 74)
- EXOC6B (exocyst complex component 6B)
- ARHGEF6 (Rac/Cdc42 guanine nucleotide exchange factor 6)
- ALKBH4 (alkB homolog 4, lysine demethylase)
- ZCWPW1 (zinc finger CW-type and PWWP domain containing 1)
- OR7E156P (olfactory receptor family 7 subfamily E member 156 pseudogene)
- LZTR1 (leucine zipper like post translational regulator 1)
- FLCN (folliculin)
- CHST8 (carbohydrate sulfotransferase 8)
- VEZT (vezatin, adherens junctions transmembrane protein)
- C8ORF60
- VEGFB (vascular endothelial growth factor B)
- DSCAM (DS cell adhesion molecule)
- PPP2R3B (protein phosphatase 2 regulatory subunit B''beta)
- ELP6 (elongator acetyltransferase complex subunit 6)
- ACAD10 (acyl-CoA dehydrogenase family member 10)
- RIN2 (Ras and Rab interactor 2)
- CYP1A1 (cytochrome P450 family 1 subfamily A member 1)
- WDR25 (WD repeat domain 25)
- CRY2 (cryptochrome circadian regulator 2)
- AKAP7 (A-kinase anchoring protein 7)
- LPAR4 (lysophosphatidic acid receptor 4)
- POLL (DNA polymerase lambda)
- SLC35C1 (solute carrier family 35 member C1)
- STBD1 (starch binding domain 1)
- DDX54 (DEAD-box helicase 54)
- GMPR (guanosine monophosphate reductase)
- CTC1 (CST telomere replication complex component 1)
- ELOVL4 (ELOVL fatty acid elongase 4)
- CORT (cortistatin)
- DYSF (dysferlin)
- ZNF350 (zinc finger protein 350)
- NRSN2 (neurensin 2)
- ARHGEF1 (Rho guanine nucleotide exchange factor 1)
- INCENP (inner centromere protein)
- NNAT (neuronatin)
- DNAH17 (dynein axonemal heavy chain 17)
- ACSF2 (acyl-CoA synthetase family member 2)
- HNRNPA3P1 (heterogeneous nuclear ribonucleoprotein A3 pseudogene 1)
- CENPT (centromere protein T)
- MAP9 (microtubule associated protein 9)
- GMIP (GEM interacting protein)
- EGFL7 (EGF like domain multiple 7)
- SLC67A1-AS (SLC67A1 antisense RNA)
- GAMT (guanidinoacetate N-methyltransferase)
- TMEM121 (transmembrane protein 121)
- EMID1 (EMI domain containing 1)
- CXCR2 (C-X-C motif chemokine receptor 2)
- TRMT9B (tRNA methyltransferase 9B (putative))
- MAP3K6 (mitogen-activated protein kinase kinase kinase 6)
- CAPN15 (calpain 15)
- NRGN (neurogranin)
- PRSS22 (serine protease 22)
- TNFSF13 (TNF superfamily member 13)
- ZNF446 (zinc finger protein 446)
- TMEM120B (transmembrane protein 120B)
- CCDC69 (coiled-coil domain containing 69)
- ZBTB48 (zinc finger and BTB domain containing 48)
- OTUB2 (OTU deubiquitinase, ubiquitin aldehyde binding 2)
- DGAT1 (diacylglycerol O-acyltransferase 1)
- KIF13A (kinesin family member 13A)
- GFOD1 (Gfo/Idh/MocA-like oxidoreductase domain containing 1)
- WDR62 (WD repeat domain 62)
- ADGRG2 (adhesion G protein-coupled receptor G2)
- MICOS10P1 (MICOS10 pseudogene 1)
- DNMT3A (DNA methyltransferase 3 alpha)
- TUBA3C (tubulin alpha 3c)
- HIVEP3 (HIVEP zinc finger 3)
- TUT1 (terminal uridylyl transferase 1, U6 snRNA-specific)
- TSC22D4 (TSC22 domain family member 4)
- LYZ (lysozyme)
